KLF7 KO MOUSE GSE3595 CREEDSID GENE 95 UP
Mus musculus (genes given as human orthologs), ChEA3 benchmark signatures

Content: genes that go up after a single transcription factor is knocked out, knocked down or overexpressed (GEO study)

Genes (241):
ALKBH5, SNX22, SFRP2, NHERF1, MYB, RPS21, NOTCH1, COX7A2L, RPS26, TEAD1, GNG11, RPL14, FAM161A, MAP3K5, SKP1, ARF6, MYO5C, SPRY2, ARRDC3, NEUROD1, EPHX1, MRPL24, H3-3B, SETD2, TMA7,
SNAPIN, CSNK1G3, FMO1, BTG1, PLEKHF2, CLIC6, MFF, MACROH2A2, SLC35E3, ALCAM, PARM1, PROS1, CLDN7, WASF1, SOX11, NFYC, SDC1, ANXA1, TMEM18, AQP1, UBTD2, RPL36, LHFPL6, CRABP1, VCL,
TSHZ3, RPS11, CDHR3, MGP, IL3RA, RND3, JUN, KLK1, KDELR1, SRSF5, UPF1, IRF2, AK7, SF1, GPBP1L1, SSR3, EIF3E, PDPN, FOXA1, SRRM1, EIF3F, ARMC10, RPL17, LRATD2, TSPAN3,
SMCHD1, SNX12, ACKR4, WSB1, MEIS2, PIM3, B2M, PPIL6, IFT70B, PRDX6, CDH11, LY75, ZFAND5, KRT18, ISG20L2, EIF4B, UBC, TPM4, AARD, MED11, DAZAP2, IFITM1, RPL37A, SEC16A, MPZL1,
USP6NL, CKAP4, SERPINB11, MED7, ELOVL5, TMEM212, SUDS3, UBR5, SULF1, UBALD2, ATP2A3, SELENOP, RNF26, GDPD1, RPL32, SGK1, SUMO1, DENND2B, BNIP3L, TAGLN, SLC25A5, CAMK2N1, YTHDF2, NEK7, MAN1C1,
TMEM207, EXOSC8, SLC2A1, CNN2, PNRC2, CDC42EP4, IRGC, LRRC40, ADAM9, NREP, VASP, ATP11B, H2AC25, TFAP2C, RPL28, STIL, CDKN1B, LGALS3, ATP6AP2, B4GALT1, LHX2, NHLH2, IGF2BP2, ERRFI1, SLC39A1,
THBD, SMAD1, KRT19, GOLGA7, CD36, SERINC5, EZR, CHCHD2, CEP170B, CHIC2, PGK1, KRT15, EGR1, GSTO1, BCL2L1, RPS28, CSNK1E, NUPR1, SMTNL2, FOXG1, APPL2, TASOR, SINHCAF, RERE, BPIFA1,
EPPK1, CBX3, H1-0, MRFAP1, FKBP1A, APOD, PCBP2, YWHAZ, TXNIP, PPP1CB, TWF1, CHAD, CDH1, LTF, SIRT7, GLIS3, NACA, ZFC3H1, FBN2, ENKUR, PROM1, SLC5A8, RPL22, NAP1L4, CDK8,
ITM2B, JDP2, PAN3, EP300, SMIM1, STK32C, LCN2, TJP1, KDM3A, CEBPB, CEP85, CITED2, SUMO2, HSPA2, ARHGEF5, FUBP3, SLC25A46, ANO1, GATA2, CTPS1, DDX42, MORF4L1, NT5DC2, IGFBP5, TSPAN12,
HIPK3, IGFBP3, SEMA4B, PERP, ID2, ARID1B, THRAP3, NSMCE4A, RPL35A, NPM1, LPIN1, BPNT2, TSPYL5, LOX, PMP22, SAT1
